Gene list: LJP006 HS578T 3H-selumetinib-3.33
Species: Homo sapiens
Database: Enrichr library LINCS L1000 Chem Pert
Set type: genes differentially expressed after treatment with a drug or compound
Resource: https://clue.io/

Up-regulated or higher (21):
- AKR1C3 (aldo-keto reductase family 1 member C3)
- ALCAM (activated leukocyte cell adhesion molecule)
- CAST (calpastatin)
- CFB (complement factor B)
- COL11A1 (collagen type XI alpha 1 chain)
- COL5A1 (collagen type V alpha 1 chain)
- EPHB2 (EPH receptor B2)
- FABP7 (fatty acid binding protein 7)
- FBLN1 (fibulin 1)
- GAS1 (growth arrest specific 1)
- HSD17B11 (hydroxysteroid 17-beta dehydrogenase 11)
- IDH1 (isocitrate dehydrogenase (NADP(+)) 1)
- PDZK1IP1 (PDZK1 interacting protein 1)
- PLAC8 (placenta associated 8)
- SIK1 (salt inducible kinase 1)
- SLC26A2 (solute carrier family 26 member 2)
- SPP1 (secreted phosphoprotein 1)
- SRGN (serglycin)
- STXBP2 (syntaxin binding protein 2)
- TMPRSS2 (transmembrane serine protease 2)
- TNFSF10 (TNF superfamily member 10)

Down-regulated or lower (52):
- CA12 (carbonic anhydrase 12)
- MET (MET proto-oncogene, receptor tyrosine kinase)
- EFNB2 (ephrin B2)
- MYO5C (myosin VC)
- SPRED2 (sprouty related EVH1 domain containing 2)
- KLF6 (KLF transcription factor 6)
- DSP (desmoplakin)
- TLR4 (toll like receptor 4)
- PHLDA2 (pleckstrin homology like domain family A member 2)
- YBX3 (Y-box binding protein 3)
- EMP1 (epithelial membrane protein 1)
- ADAMTS1 (ADAM metallopeptidase with thrombospondin type 1 motif 1)
- STX1A (syntaxin 1A)
- NTRK2 (neurotrophic receptor tyrosine kinase 2)
- DUSP6 (dual specificity phosphatase 6)
- SCGB2A2 (secretoglobin family 2A member 2)
- CSTA (cystatin A)
- MEOX1 (mesenchyme homeobox 1)
- GUCY1A1 (guanylate cyclase 1 soluble subunit alpha 1)
- DST (dystonin)
- JUN (Jun proto-oncogene, AP-1 transcription factor subunit)
- VAMP8 (vesicle associated membrane protein 8)
- DKK1 (dickkopf Wnt signaling pathway inhibitor 1)
- MAN1A1 (mannosidase alpha class 1A member 1)
- C1orf115 (chromosome 1 open reading frame 115)
- HEY1 (hes related family bHLH transcription factor with YRPW motif 1)
- SPRY2 (sprouty RTK signaling antagonist 2)
- ANXA10 (annexin A10)
- KRT6B (keratin 6B)
- ARPP19 (cAMP regulated phosphoprotein 19)
- IGFBP5 (insulin like growth factor binding protein 5)
- ARHGAP29 (Rho GTPase activating protein 29)
- RAB40B (RAB40B, member RAS oncogene family)
- DEPTOR (DEP domain containing MTOR interacting protein)
- SOX9 (SRY-box transcription factor 9)
- PHLDA1 (pleckstrin homology like domain family A member 1)
- FOSL1 (FOS like 1, AP-1 transcription factor subunit)
- HMGA2 (high mobility group AT-hook 2)
- RNASE1 (ribonuclease A family member 1, pancreatic)
- MYC (MYC proto-oncogene, bHLH transcription factor)
- MAP7 (microtubule associated protein 7)
- SERPING1 (serpin family G member 1)
- SYBU (syntabulin)
- IGFBP2 (insulin like growth factor binding protein 2)
- ISG15 (ISG15 ubiquitin like modifier)
- MREG (melanoregulin)
- F2RL1 (F2R like trypsin receptor 1)
- FGFR2 (fibroblast growth factor receptor 2)
- EREG (epiregulin)
- ANO3 (anoctamin 3)
- CHIC2 (cysteine rich hydrophobic domain 2)
- PRSS2 (serine protease 2)
